Organism: Homo sapiens
Source: Harmonizome dataset NIBR DRUG-seq U2OS MoA Box Gene Expression Profiles
Set type: drug perturbation
Association: gene-drug perturbation associations by differential expression of gene following drug perturbation
Measurement: gene expression by RNA-seq

Increased expression (19):
LOXHD1, ATP6V0B, RPLP2, NME1, SPCS1, MYL2, CD63, HDAC5, RPL31, RPL18A, TIMP1, RPS11, POLR2J, CRYAB, FAU, RPL13A, IFITM3, RPS5, RPS9

Decreased expression (20):
- ADGRG1 (adhesion G protein-coupled receptor G1)
- FLNB (filamin B)
- IL10RB (interleukin 10 receptor subunit beta)
- ELAVL1 (ELAV like RNA binding protein 1)
- SLC25A11 (solute carrier family 25 member 11)
- YBX3 (Y-box binding protein 3)
- LAMC2 (laminin subunit gamma 2)
- SRSF11 (serine and arginine rich splicing factor 11)
- TARDBP (TAR DNA binding protein)
- MBD1 (methyl-CpG binding domain protein 1)
- DSE (dermatan sulfate epimerase)
- HNRNPA2B1 (heterogeneous nuclear ribonucleoprotein A2/B1)
- KRT75 (keratin 75)
- COL1A1 (collagen type I alpha 1 chain)
- SEPTIN6 (septin 6)
- CNN1 (calponin 1)
- SNAPC1 (small nuclear RNA activating complex polypeptide 1)
- PTPRF (protein tyrosine phosphatase receptor type F)
- CTNNA1 (catenin alpha 1)
- BICRA (BRD4 interacting chromatin remodeling complex associated protein)

Gene set: AB-25-XU75_1uM
Dose=1uM, 5-(dimethylamino)-N-(3,4-dimethyl-5-isoxazolyl)-1-naphthalenesulfonamide, Endothelin ETA Receptor Antagonists;EDNRA antagonist targeting EDNRA (Novartis, 122272)
Link: https://pubchem.ncbi.nlm.nih.gov/compound/122272
